CPC013 VCAP 24H-hy-10992-10.0
Homo sapiens, Enrichr library LINCS L1000 Chem Pert

Set type: genes differentially expressed after treatment with a drug or compound
Resource: https://clue.io/

Up-regulated or higher (95):
- IKBKB (inhibitor of nuclear factor kappa B kinase subunit beta)
- AAK1 (AP2 associated kinase 1)
- ALDH9A1 (aldehyde dehydrogenase 9 family member A1)
- MIR9-1HG (MIR9-1 host gene)
- PSMB5 (proteasome 20S subunit beta 5)
- CHRDL1 (chordin like 1)
- DYNLL1 (dynein light chain LC8-type 1)
- PLS1 (plastin 1)
- HPRT1 (hypoxanthine phosphoribosyltransferase 1)
- ELP4 (elongator acetyltransferase complex subunit 4)
- CSDE1 (cold shock domain containing E1)
- CHD8 (chromodomain helicase DNA binding protein 8)
- CLEC2B (C-type lectin domain family 2 member B)
- CUL5 (cullin 5)
- CRYZ (crystallin zeta)
- CLEC1B (C-type lectin domain family 1 member B)
- GCFC2 (GC-rich sequence DNA-binding factor 2)
- CCNA2 (cyclin A2)
- LMO4 (LIM domain only 4)
- DCTN5 (dynactin subunit 5)
- NPY (neuropeptide Y)
- CCT8L2 (chaperonin containing TCP1 subunit 8 like 2)
- DPYSL4 (dihydropyrimidinase like 4)
- IL6ST (interleukin 6 cytokine family signal transducer)
- DNMT3L (DNA methyltransferase 3 like)
- AP3S2 (adaptor related protein complex 3 subunit sigma 2)
- ASMT (acetylserotonin O-methyltransferase)
- CAPN10 (calpain 10)
- ENPEP (glutamyl aminopeptidase)
- GNB5 (G protein subunit beta 5)
- TP53 (tumor protein p53)
- GRM4 (glutamate metabotropic receptor 4)
- USP19 (ubiquitin specific peptidase 19)
- CACNA1I (calcium voltage-gated channel subunit alpha1 I)
- GRB10 (growth factor receptor bound protein 10)
- RPA1 (replication protein A1)
- GK (glycerol kinase)
- ADAMTS8 (ADAM metallopeptidase with thrombospondin type 1 motif 8)
- ADCY9 (adenylate cyclase 9)
- ARID4B (AT-rich interaction domain 4B)
- HLF (HLF transcription factor, PAR bZIP family member)
- ARID5B (AT-rich interaction domain 5B)
- PPP1R9A (protein phosphatase 1 regulatory subunit 9A)
- SNHG32 (small nucleolar RNA host gene 32)
- MIA2 (MIA SH3 domain ER export factor 2)
- TMEM106C (transmembrane protein 106C)
- ALDOA (aldolase, fructose-bisphosphate A)
- PNMA2 (PNMA family member 2)
- PPP2R3C (protein phosphatase 2 regulatory subunit B''gamma)
- FLT1 (fms related receptor tyrosine kinase 1)
- MPC2 (mitochondrial pyruvate carrier 2)
- IGFBP1 (insulin like growth factor binding protein 1)
- TNFAIP8 (TNF alpha induced protein 8)
- PIGF (phosphatidylinositol glycan anchor biosynthesis class F)
- CLASP2 (cytoplasmic linker associated protein 2)
- NOTCH1 (notch receptor 1)
- CXCL10 (C-X-C motif chemokine ligand 10)
- CCDC6 (coiled-coil domain containing 6)
- COX7A2 (cytochrome c oxidase subunit 7A2)
- QKI (QKI, KH domain containing RNA binding)
- BAX (BCL2 associated X, apoptosis regulator)
- CCZ1 (CCZ1 vacuolar protein trafficking and biogenesis associated)
- PPP1R14D (protein phosphatase 1 regulatory inhibitor subunit 14D)
- VCL (vinculin)
- DIO3 (iodothyronine deiodinase 3)
- CTSS (cathepsin S)
- CFH (complement factor H)
- FRYL (FRY like transcription coactivator)
- PKP3 (plakophilin 3)
- MELK (maternal embryonic leucine zipper kinase)
- CDK8 (cyclin dependent kinase 8)
- FFAR2 (free fatty acid receptor 2)
- ZNF329 (zinc finger protein 329)
- FRS2 (fibroblast growth factor receptor substrate 2)
- CXCL11 (C-X-C motif chemokine ligand 11)
- GALNT10 (polypeptide N-acetylgalactosaminyltransferase 10)
- EDNRB (endothelin receptor type B)
- TAF1D (TATA-box binding protein associated factor, RNA polymerase I subunit D)
- ABL1 (ABL proto-oncogene 1, non-receptor tyrosine kinase)
- PTPN2 (protein tyrosine phosphatase non-receptor type 2)
- CCDC144A (coiled-coil domain containing 144A)
- LINC03124 (long independently transcribed non-coding RNA 3124)
- GPR161 (G protein-coupled receptor 161)
- ABI2 (abl interactor 2)
- CEP68 (centrosomal protein 68)
- ARHGEF3 (Rho guanine nucleotide exchange factor 3)
- EDEM3 (ER degradation enhancing alpha-mannosidase like protein 3)
- ALOX5AP (arachidonate 5-lipoxygenase activating protein)
- UTP25 (UTP25 small subunit processome component)
- AKR1C2 (aldo-keto reductase family 1 member C2)
- RAB27A (RAB27A, member RAS oncogene family)
- NEUROG3 (neurogenin 3)
- FZD1 (frizzled class receptor 1)
- CDT1 (chromatin licensing and DNA replication factor 1)
- BLCAP (BLCAP apoptosis inducing factor)

Down-regulated or lower (151):
ABCC6, ADRA1A, ADRB2, AGGF1, AKT1, ALDH18A1, AMD1, AMN, ANKHD1, ANKRD36BP2, ANXA11, AOX1, APBB2, AQP1, ASTN1, ATG12, ATG4B, ATP5MJ, ATP5PF, ATP6V0C, ATP6V1D, ATP8B4, ATP9A, BCL6, BDH2,
BSPRY, BZW1, C19orf53, C2CD2, C2orf68, CABIN1, CAPN2, CCR9, CD33, CD47, CD86, CDC25A, CDC42, CDK14, CDKN2D, CETN3, CHIC2, CHMP6, CHST3, CLK4, CMPK1, CNOT4, COA3, COMT, CPNE3,
CRACDL, CRISP3, CRK, CROCC, CRYBB1, CTTN, CYLC1, DDX31, DKC1, DPY19L2P2, DRD2, DRD3, DTNB, DUSP3, EED, EIF1, EML3, ENPEP, EPM2A, EPS8L1, ERC1, ERVMER34-1, ESRRA, FAM13B, FAM234B,
FBN1, FHL1, FKBP4, FLJ13224, FLNB, FOLH1, GABRG2, GATA3, GFER, GK, GOLPH3L, GPX1, GRK3, GYS1, GZMH, H2BC5, HAO2, HAUS6, HESX1, HFE, HGF, HLA-DRA, HPGDS, IGFALS, IL16,
IL27RA, IPO7, ITGA2B, JADE2, KAZALD1, KIAA0509, KIFBP, LAGE3, LDAH, LILRB3, LOX, LSR, LYRM1, MAP2K7, MBNL2, MYL9, NR2E3, NR4A2, NREP, NT5DC2, NUBP2, OXCT1, PGRMC1, PHC1, PIP4K2B,
PRAMEF12, PRDM4, PRKACA, PSMG1, PTMA, PTPRK, RPL39L, RRP8, RXYLT1, SEC61A2, SLC19A1, SLC19A3, SLF2, SMNDC1, SNCA, SNTB2, SPICE1, TEDC2, TENT4A, TIMM17B, TPD52L2, UBE3B, VIPAS39, YRDC, ZC2HC1C,
ZMYM2
